mexiletine-3973
Homo sapiens, Harmonizome dataset CMAP Signatures of Differentially Expressed Genes for Small Molecules

Set type: small molecule perturbation
Association: gene-small molecule associations by differential expression of gene following small molecule perturbation
Measurement: gene expression by microarray

Increased expression (98):
HSD17B3, DNAH9, SLC38A7, GPX7, PIK3CD, HOXA1, HSPA6, BGN, RPS4Y1, TPP1, CHST5, CHRNA2, CALCR, VTCN1, RBBP4, TRADD, RFX2, GABARAPL1, TCF20, SLCO2B1, GSK3A, PRM1, SLC6A12, C1QTNF1, CCN3,
ATXN3, HOXB5, CACNB1, CHD2, SIGLEC7, FGFR1, FAM153A, SGK2, AP3B2, PML, XCR1, GYPB, BEGAIN, PLPBP, PAPPA, PHLDB1, ACVRL1, OBSL1, IRF8, FGFBP1, WNT16, LHX2, ZNF335, KCNS1, S100A7,
CCKAR, CDCP1, WHRN, HDAC7, LCT, SCGB1A1, RHO, STAB1, COL1A1, CRYBG2, LILRA6, C6, DNAJC16, PTGDR2, MMP11, DPEP1, MAS1, SLC43A3, ZNF3, OR3A3, DPF1, CYP2B7P, PDZD2, FRMD8, KDR,
NMNAT2, NEUROD2, DOCK9, MAP3K19, CLEC3B, PDE4C, SAFB, HIPK3, PPP2R5B, ASIC4, ZNF234, ARHGEF15, ATP11A, S100A8, SDHB, GJD2, PDE8B, LAIR1, CD79B, PAX5, PPP2R1B, KLF12, RHOH

Decreased expression (100):
GRPR, SLC10A1, RAB3A, JAM3, CGREF1, FBXW4P1, PLCD1, MFGE8, PPP1R9A, KRT83, EFNB3, BMP10, IRF2BP1, NME5, LIF, CD3D, DNAH17, AIPL1, NLRX1, AHSP, POMT2, TH, CEMIP, ZNF862, H2AC13,
CACNA1H, APLP1, ROBO3, SLC16A4, FER, NPIPB3, LRFN3, ITM2C, TMLHE, FBXO2, TM4SF5, RNF208, C8orf44, TRAF2, TMEM120B, MYLK, NSUN6, GK3, A4GALT, TLR1, PLCB3, GPR39, RLN1, VPS9D1, FAM120C,
MMP2, CLEC4E, ZNF343, HAAO, SLC9A5, HDAC11, DCBLD2, NOD2, RAD54L2, ACBD4, STX1A, CHKB, CD34, GSTT4, CNTFR, RSPH14, MSANTD2, AP1S1, GAST, RELB, LAX1, HROB, CHRM3, H4C4, SCARA3,
NEAT1, BAHD1, ZDHHC14, FAM171A1, OR2F1, NT5DC3, CHM, SLC12A5, SDC3, CARTPT, SPAG4, SETD1A, SETBP1, ABCA7, CDK3, FLJ22184, GP1BA, ZBTB33, CCN2, UNC119, DNMT3A, GAS2, WNT10B, ARHGEF6, CLDN1
